# Anterior Field Ahf Mef2C GSE68147 1

Organism: Mus musculus
Source: Enrichr library RNAseq Automatic GEO Signatures Mouse
Set type: genes differentially expressed between conditions of a GEO RNA-seq study

Up-regulated or higher (250):
1110032F04Rik, A2m, Abat, Abi3, Acvr1c, Ada, Adamts1, Adamtsl3, Adcy7, Adcyap1r1, Adgrl4, Afp, Akap19, Akr1b8, Aldh1a2, Amotl1, Ano4, Apcdd1, Apela, Apob, Aqp1, Aqp4, Arhgap27, Arhgap6, Ass1,
Atf3, Atp1a3, Axin2, Axl, Bace2, Bmp2, Bmyc, C1galt1c1, Ca8, Calcrl, Capn5, Cavin2, Ccdc6, Ccdc80, Ccl17, Ccn1, Ccn2, Cd93, Cdh20, Cgnl1, Chst11, Clcn4, Cntn2, Col18a1, Col5a1,
Colec12, Cpe, Cpm, Cpt1a, Cpz, Csf1, Csrnp1, Csrnp3, Cttnbp2, Cx3cl1, Cybrd1, Cyp26b1, Cyp27a1, Dennd5a, Dusp26, Dusp4, Dusp8, Ece1, Edn1, Efemp1, Efs, Egflam, Ehd2, Ehd4, Emp1,
Enc1, Epha3, Epha4, Erg, Exoc3l2, Ezr, Fads2, Fgd5, Fgf14, Fkbp10, Flrt2, Fmod, Folr1, Fzd10, Fzd6, Gabrb2, Gap43, Gas1, Gcnt1, Gdf6, Gem, Gfod1, Glul, Gm15387, GM20388,
Gnal, Gnao1, Golm1, Gria3, Gsta4, Gstm1, Gstm2, Gstm6, Gvin4, H1f0, H2-D1, Hapln1, Heg1, Hmga2, Hmgcs2, Hsd17b7, Id2, Ier5, Iffo2, Igf2r, Irag1, Irs1, Itga1, Jcad, Kcnk3,
Kif21b, Klf7, Krt80, Lama1, Lbh, Lpar1, Lratd2, Lrrn3, Mab21l2, Marcks, Mb21d2, Mcfd2, Mef2a, Mef2c, Megf10, Mgst1, Mical2, Mst1r, Mstn, Msx1, Muc16, Myo3b, Myrf, Nfia, Nfib,
Nherf2, Nipal4, Nkd1, Nkd2, Notch1, Nova2, Nrip3, Nup62cl, Nxf3, Ociad2, Oit3, Olfml2b, Olfml3, P3h4, Pak3, Palmd, Pank3, Pcsk5, Pdia4, Pdk4, Pdpn, Phldb2, Pitx1, Plat, Plcb1,
Plcb4, Plk2, Plxdc2, Plxnc1, Ppp1r13b, Prss35, Prxl2a, Psd, Psd3, Ptprb, Rap2b, Rasgrf2, Rasgrp3, Rcn3, Rec8, Rgmb, Rhob, Rin3, Rnd2, Rnf207, Rrbp1, S100a4, Sall3, Sardh, Scml4,
Sema5a, Sema5b, Serpinb1a, Serpinb9b, Serpine2, Sh2d4a, She, Slc1a3, Slc22a17, Snx18, Spats2l, Spon1, Ssc5d, Stard13, Stat3, Syne2, Synm, Tacc1, Tcf21, Tek, Tenm2, Tenm4, Tgfbr2, Thbd, Tmem108,
Tmem150c, Tmem151a, Tmem176a, Tmem176b, Tmem178, Tnfrsf12a, Tox3, Trim16, Trim2, Trim67, Tshz2, Tspan14, Twist1, Unc13c, Vat1, Vcam1, Vgll4, Vim, Wnt9b, Xrcc5, Zbtb7c, Zcchc24, Zfhx2, Zfp280b, Zfp781b

Down-regulated or lower (250):
1110002E22Rik, 1700001J11Rik, 3425401B19Rik, 4930523C07Rik, Aatk, Abca4, Abra, Abtb2, Acan, Adcy1, Adcy5, Adss1, Agl, Agtr1a, Aldh1l2, Angpt1, Ank2, Ankrd16, Arap2, Arhgap36, Arid3b, Armh4, Arpp21, Art3, Atosa,
Atp1a2, Atrnl1, Baiap2l2, Bcam, Bche, Bcl7b, Ca14, Ca4, Cacna1a, Cacna1c, Cacng6, Camta1, Capn3, Casq1, Casq2, Cavin3, Ccnb3, Cd109, Cdc14b, Cdk6, Cercam, Ciroz, Clstn3, Cmya5, Col12a1,
Col22a1, Col2a1, Corin, Coro6, Cox8b, Cpne5, Cripto, Cspg4, Csrp2, Ctnna3, Cxxc4, Cyp46a1, Dclk1, Dcp1b, Depp1, Dgkk, Dio2, Dmd, Dmpk, Doc2g, Dok5, Dok7, Efhd1, Efna1, Elavl2,
Eno3, Entrep1, Epas1, Epha6, Fabp3, Fam169a, Fam78a, Fam81a, Fbxo40, Fgf1, Fgf6, Fhl1, Fndc3c1, Fndc5, Fras1, Fsd1l, Fxyd1, Fyb2, G0s2, Gabra4, Galnt17, Galnt18, Gm10118, Gm10662, Gm17131,
Gm20474, Gm3052, Gm3055, Gm5891, Gm6344, Gpr149, Grin3a, Hdac9, Hif1a, Hip1, Hopx, Hpcal4, Hrc, Igfbp5, Il2rg, Inha, Irf5, Itgb1bp2, Jag2, Kcna4, Kcnf1, Kcnj11, Kcnn2, Kcnq3, Klhl31,
Klhl41, Lamc2, Lmod3, Lrrtm3, Lrrtm4, Lsmem1, Map3k5, Mapk4, Mfap3l, Mfn2, Mgat4a, Mreg, Mtfr1l, Mybpc1, Myh7, Myl1, Myl3, Myl7, Mylpf, Myo16, Mypn, Nav3, Ncs1, Nr1d2, Nrap,
Nrp2, Ntm, Obscn, Oprk1, Osbpl3, Pacsin1, Pam, Panx2, Paqr9, Pcp4l1, Pcsk6, Pde4dip, Pdgfa, Perp, Pgam2, Pgm5, Phka2, Plcg2, Plppr5, Pnmt, Pou6f2, Pparg, Ppp1r13l, Ppp1r1b, Ppp1r26,
Ppp3r2, Prkab2, Prmt8, Prob1, Ptprt, Pygm, Ralgps2, Rasd1, Rasgrp2, Rasl11a, Rassf5, Rgs9bp, Rnf144b, Rnf208, Rora, RP24-267I21.3, Rxfp1, Ryr3, Sall4, Cd36, Scn7a, Scube1, Sema3a, Septin8, Sgca,
Shisal2a, Slc16a10, Slc16a12, Slc1a2, Slc2a12, Slc2a3, Slc6a17, Slc6a4, Slco3a1, Slit2, Slit3, Smim5, Smyd1, Socs2, Sorcs2, Sowaha, Sparcl1, Spock3, Srl, Srpk3, St8sia5, Stx3, Stxbp6, Syne1, Tagln3,
Tbc1d4, Tlcd4, Tlx1, Tm6sf1, Tmem182, Tmem252, Tmem41a, Tmem47, Tmem65, Tnni3, Tnnt1, Tpm2, Tppp3, Trabd, Trdn, Trim54, Trpv2, Ube2ql1, Vash2, Wdr72, Wnk2, Zfp365, Zfp36l1, Zfp398, Zfp703

Study: GSE68147
